Gene list: CPC006 MCF7 24H-hli 373-10.0
Species: Homo sapiens
Database: Enrichr library LINCS L1000 Chem Pert
Set type: genes differentially expressed after treatment with a drug or compound
Resource: https://clue.io/

Up-regulated or higher (35):
- BNIP3 (BCL2 interacting protein 3)
- IMPDH1 (inosine monophosphate dehydrogenase 1)
- APOE (apolipoprotein E)
- NUP133 (nucleoporin 133)
- FOXC2 (forkhead box C2)
- KCNS1 (potassium voltage-gated channel modifier subfamily S member 1)
- RTN3 (reticulon 3)
- NRL (neural retina leucine zipper)
- DDB2 (damage specific DNA binding protein 2)
- SLC35A3 (solute carrier family 35 member A3)
- ATP2B3 (ATPase plasma membrane Ca2+ transporting 3)
- CYP2E1 (cytochrome P450 family 2 subfamily E member 1)
- CLU (clusterin)
- PPP2R3C (protein phosphatase 2 regulatory subunit B''gamma)
- GNL3L (G protein nucleolar 3 like)
- MTCL1 (microtubule crosslinking factor 1)
- PNP (purine nucleoside phosphorylase)
- ELK4 (ETS transcription factor ELK4)
- BRD3OS (BRD3 opposite strand)
- DUSP26 (dual specificity phosphatase 26)
- CDC40 (cell division cycle 40)
- AHCYL2 (adenosylhomocysteinase like 2)
- ADAM17 (ADAM metallopeptidase domain 17)
- CYLD (CYLD lysine 63 deubiquitinase)
- TBC1D9B (TBC1 domain family member 9B)
- IFT122 (intraflagellar transport 122)
- POP4 (POP4 ribonuclease P/MRP subunit)
- ATP6V0A1 (ATPase H+ transporting V0 subunit a1)
- FZD9 (frizzled class receptor 9)
- FUBP1 (far upstream element binding protein 1)
- LINC01565 (long independently transcribed non-coding RNA 1565)
- DGCR6L (DiGeorge syndrome critical region gene 6 like)
- GABRR2 (gamma-aminobutyric acid type A receptor subunit rho2)
- TCERG1 (transcription elongation regulator 1)
- HADHA (hydroxyacyl-CoA dehydrogenase trifunctional multienzyme complex subunit alpha)

Down-regulated or lower (39):
TRIB3, ZZEF1, SNCA, BABAM2, ZNF93, BBIP1, ZNF783, ERG28, ZPBP, FPGS, SPEN, ZRSR2, ZNF79, CACNG4, ZNF839, NTRK2, CAT, GRID2, INPP4A, DNASE2, ZSCAN16, ATP6V1D, PGM1, COX7C, ADRA2A,
ZNHIT2, ZSCAN12, CDX1, EDEM1, ZNHIT1, LARP1, ADAMTS8, ZNF84, ZYX, BCAR3, ZNHIT6, GFRA3, ZNRF4, ZP2
